Organism: Homo sapiens
Source: Harmonizome dataset CMAP Signatures of Differentially Expressed Genes for Small Molecules
Set type: small molecule perturbation
Association: gene-small molecule associations by differential expression of gene following small molecule perturbation
Measurement: gene expression by microarray

Increased expression (98):
- A4GALT (alpha 1,4-galactosyltransferase (P1PK blood group))
- ACTC1 (actin alpha cardiac muscle 1)
- ALS2CL (ALS2 C-terminal like)
- ANK1 (ankyrin 1)
- ARIH2 (ariadne RBR E3 ubiquitin protein ligase 2)
- ARSB (arylsulfatase B)
- ATXN2L (ataxin 2 like)
- BAAT (bile acid-CoA:amino acid N-acyltransferase)
- BCAP29 (B cell receptor associated protein 29)
- BIN1 (bridging integrator 1)
- C14orf93 (chromosome 14 open reading frame 93)
- C4BPA (complement component 4 binding protein alpha)
- CALD1 (caldesmon 1)
- CD300A (CD300a molecule)
- CD52 (CD52 molecule)
- CD6 (CD6 molecule)
- CD83 (CD83 molecule)
- CEP97 (centrosomal protein 97)
- CFAP45 (cilia and flagella associated protein 45)
- CFAP69 (cilia and flagella associated protein 69)
- CHI3L1 (chitinase 3 like 1)
- CLCN6 (Cl-/H+ antiporter 6)
- CLDN17 (claudin 17)
- CNTNAP2 (contactin associated protein 2)
- COL6A1 (collagen type VI alpha 1 chain)
- CRELD1 (CRELD disulfide isomerase 1)
- CRLF1 (cytokine receptor like factor 1)
- CTIF (cap binding complex dependent translation initiation factor)
- CYP2C9 (cytochrome P450 family 2 subfamily C member 9)
- DDX3X (DEAD-box helicase 3 X-linked)
- DMC1 (DNA meiotic recombinase 1)
- DUSP13B (dual specificity phosphatase 13B)
- DZANK1 (double zinc ribbon and ankyrin repeat domains 1)
- EMC3 (ER membrane protein complex subunit 3)
- EPB41L1 (erythrocyte membrane protein band 4.1 like 1)
- ESRRA (estrogen related receptor alpha)
- FAIM2 (Fas apoptotic inhibitory molecule 2)
- FBXL15 (F-box and leucine rich repeat protein 15)
- FILIP1L (filamin A interacting protein 1 like)
- FRMD4A (FERM domain containing 4A)
- GPC3 (glypican 3)
- GPR4 (G protein-coupled receptor 4)
- HGD (homogentisate 1,2-dioxygenase)
- HLA-DPA1 (major histocompatibility complex, class II, DP alpha 1)
- HOXC8 (homeobox C8)
- HROB (homologous recombination factor with OB-fold)
- IGHM (immunoglobulin heavy constant mu)
- IKZF1 (IKAROS family zinc finger 1)
- IL27RA (interleukin 27 receptor subunit alpha)
- ITGA10 (integrin subunit alpha 10)
- LAMA4 (laminin subunit alpha 4)
- MAN1A2 (mannosidase alpha class 1A member 2)
- MAP2K2 (mitogen-activated protein kinase kinase 2)
- MAP4 (microtubule associated protein 4)
- MMP15 (matrix metallopeptidase 15)
- MON2 (MON2 regulator of endosome-to-Golgi trafficking)
- NDRG2 (NDRG family member 2)
- NDUFA5 (NADH:ubiquinone oxidoreductase subunit A5)
- NIPAL2 (NIPA like domain containing 2)
- NOCT (nocturnin)
- NPR2 (natriuretic peptide receptor 2)
- NPR3 (natriuretic peptide receptor 3)
- NPY2R (neuropeptide Y receptor Y2)
- PACC1 (proton activated chloride channel 1)
- PARVB (parvin beta)
- PCGF2 (polycomb group ring finger 2)
- PDLIM7 (PDZ and LIM domain 7)
- PIDD1 (p53-induced death domain protein 1)
- PLAT (plasminogen activator, tissue type)
- PLAU (plasminogen activator, urokinase)
- PLCE1 (phospholipase C epsilon 1)
- PLK3 (polo like kinase 3)
- PRF1 (perforin 1)
- PRPF18 (pre-mRNA processing factor 18)
- RAB11B (RAB11B, member RAS oncogene family)
- RBFOX1 (RNA binding fox-1 homolog 1)
- SEMA4A (semaphorin 4A)
- SGK1 (serum/glucocorticoid regulated kinase 1)
- SGSM3 (small G protein signaling modulator 3)
- SIGLEC6 (sialic acid binding Ig like lectin 6)
- SLC15A2 (solute carrier family 15 member 2)
- SLC4A4 (solute carrier family 4 member 4)
- SMC1A (structural maintenance of chromosomes 1A)
- SNAPC2 (small nuclear RNA activating complex polypeptide 2)
- SP100 (SP100 nuclear body protein)
- SPTAN1 (spectrin alpha, non-erythrocytic 1)
- STK17B (serine/threonine kinase 17b)
- TASL (TLR adaptor interacting with endolysosomal SLC15A4)
- TBXA2R (thromboxane A2 receptor)
- THRB (thyroid hormone receptor beta)
- TICAM1 (TIR domain containing adaptor molecule 1)
- TLE1 (TLE family member 1, transcriptional corepressor)
- TMT1A (thiol methyltransferase 1A)
- TP53I11 (tumor protein p53 inducible protein 11)
- TUT1 (terminal uridylyl transferase 1, U6 snRNA-specific)
- UTRN (utrophin)
- VIPR2 (vasoactive intestinal peptide receptor 2)
- ZFP37 (ZFP37 zinc finger protein)

Decreased expression (96):
ACYP2, AEN, AHR, ARHGAP12, ARID4A, ARRB2, ASAP1, ASPHD1, ATAD3A, CCDC170, CCDC6, CDKN2AIP, CEP85, CFD, CHUK, CLDN15, COL4A5, CORO1A, CWC25, DNAAF2, ECHDC3, EDC3, EDC4, EGLN3, FABP5,
FGGY, FKBP5, FOSL1, FOXJ2, GATB, GCC2, GNB1L, GPALPP1, GRAMD2B, GTF2H2B, HCFC2, HGSNAT, HSD17B1, ILKAP, INPP5A, IRF6, L2HGDH, LINC00339, LMNB1, LRIF1, MAPK3, MCRS1, MGAT1, MSX1, NCAPD3,
NCBP3, NOL6, NXN, PIKFYVE, PROCR, PTPN13, PYGB, RAI14, RASSF1, RBL1, RBM41, RCBTB1, RETREG3, RGS19, RPIA, SDAD1, SIGIRR, SLC16A2, SLC25A40, SLC66A2, SMCO4, SMG1, SNIP1, TAF1A, TDP1,
THNSL1, TIMM50, TMEM260, TMOD3, TMSB15B, TPST2, TRAF6, TRAPPC11, TRAPPC2, TRIM25, TRIM62, TSPYL2, VPS33A, WRN, ZKSCAN3, ZNF250, ZNF273, ZNF280D, ZNF282, ZNF552, ZNF586

Gene list: methacholine chloride-6248
